Organism: Homo sapiens
Source: Enrichr library Drug Perturbations from GEO
Set type: genes differentially expressed after treatment with a drug or compound
Resource: http://www.ncbi.nlm.nih.gov/geo/

Up-regulated or higher (362):
ACKR1, ADAMDEC1, ADH7, ADIPOQ, AHR, ALDH6A1, ALOX5AP, ANGPT2, ANGPTL7, AOAH, AOC1, AOC3, APOD, ARMCX2, ARMCX3, ASPN, ATG4C, ATP6V0A4, AWAT1, AZGP1, BBOX1-AS1, BEX4, BTN3A2, C3, C5,
C5orf46, C7, CARD18, CBFA2T3, CCDC146, CCDC178, CCDC80, CCL13, CCL14, CCL18, CCL2, CCL23, CCL8, CCN5, CCR6, CD1A, CD1B, CD1C, CD1E, CD200R1, CD207, CD34, CD48, CEACAM6, CFP,
CHRDL1, CHST11, CHSY3, CILP, CLDN17, CLDN3, CLDN8, CLEC10A, CLEC4A, CLIC2, CLU, CNTN3, CPE, CRISPLD1, CRNN, CSF2RB, CTHRC1, CTSC, CTSH, CTSS, CTSV, CX3CR1, CXCL13, CYP1B1, CYP4X1,
CYP4Z2P, CYS1, CYTL1, DACT1, DCANP1, DCD, DDX60, DEPP1, DLK1, DNAJA1, DNAJB9, DNER, DRC10, EBI3, ECM2, ECRG4, EFHD1, EGR2, EHHADH, EMCN, ENTPD3-AS1, EPB41L3, EPCAM, ERC2, ESRRG,
EVI2A, EVI2B, FABP4, FADS1, FAM13C, FCER1G, FCGBP, FCN1, FGF7, FGF7P3, FGFBP2, FKBP7, FLI1, FLJ30679, FMO2, FNBP1L, FPGT, FPR3, FRZB, FTH1, FXYD1, G0S2, GABRP, GALNT7, GAPT,
GIMAP2, GIMAP4, GIMAP6, GIMAP7, GLRX, GLT8D2, GLYATL2, GPAM, GPD1, GPR160, GPR65, GPR84, GPRASP1, GRB14, GREM1, GSTM5, H2AC6, H3C10, HAO2, HBA1, HBB, HLA-DPA1, HLA-DQA1, HLA-DQB2, HLA-DRB3,
HLX, HOTAIR, HPGD, HSD17B2, HSPB6, HTR2B, HYAL4, IFI44L, IFI6, IFIT1, IFIT2, IGDCC4, IGFL2, IGK, IGKV3D-15, IGKV4-1, IGSF6, IL22RA2, IL33, ISG15, ITM2A, JCHAIN, KANK4, KCTD4, KIF17,
KMO, KRT18, KRT19, KRT34, KRT77, LAIR1, LCE1E, LGR5, LILRB1, LOC100287896, LOC100505498, LOC100506098, LOC100506312, LOC100509703, LOC101927164, LOC101928516, LOC101929084, LOC441179, LONRF3, LPL, LRRC17, LRRC55, LST1, LY96, LYZ,
MARCKSL1, MCTP1, MEOX1, MIA, MINPP1, MMP12, MMP7, MMP9, MMRN1, MNDA, MOGAT1, MPEG1, MRAS, MS4A4A, MTARC2, MUC15, MX2, MYBPC1, NAP1L3, NCF1, NDP, NMRK1, NNT-AS1, NPY1R, NR2F1,
NR2F2, NR3C2, NTN4, OAS1, OAS2, OGN, OLFML3, OMA1, OMD, OPN3, OR7E47P, OSR2, P2RY12, P2RY13, P3H4, PCDH18, PCSK5, PDCD1LG2, PDGFRL, PDZRN4, PGAM2, PGBD5, PI16, PKIB, PLA2G2D,
PLA2G7, PLAC8, PLEK, PLGLA, PLIN1, PLN, PMP2, PNMA8A, PPP1R14A, PPP1R1B, PRDM12, PREPL, PRKAR2B, PROM1, PSG7, PSORS1C2, PTGDS, PTGFR, PTX3, RARRES1, RARRES2, RBM4B, RBP4, RERGL, RGL1,
RHOXF2B, RNASE4, RNASE7, RNF215, ROPN1B, RTN1, SAA2, SAMD9, SAMD9L, SAMSN1, SCEL, SCGB1D2, SCGB2A2, SEC14L5, SEL1L2, SEMA3C, SERHL, SERPINA3, SERPINA5, SERPINF2, SERPINI1, SGCG, SH3BGR, SHISA2, SIGLEC10,
SIPA1, SLAMF8, SLC12A2, SLC22A6, SLC27A6, SLC34A2, SLC37A2, SLFN11, SLIT2, SOD3, SOSTDC1, SOX18, SOX8, SPINK7, STIMATE, STMN2, SUCNR1, SULF1, SULT1E1, SVOPL, SYNDIG1, TASL, TBCK, TDRD12, THRSP,
TIFAB, TLCD4, TLR9, TM4SF18, TM6SF1, TMEM176A, TMEM213, TMEM263, TNFSF13B, TNFSF15, TNMD, TPRG1, TRAT1, TRMT1L, TSPAN7, TSPAN8, TTTY15, TTYH1, UBD, UGT2B28, VCAM1, VIT, VNN1, VTCN1, WFDC3,
WIF1, ZBED8, ZBTB20-AS1, ZEB1-AS1, ZNF204P, ZNF285, ZNF404, ZNF415, ZNF423, ZNF512, ZNF610, ZSCAN31

Down-regulated or lower (238):
ACTRT2, AGAP10P, AGAP7P, AGXT2, ANKS3, APOBEC2, APOLD1, AQP3, ASIC5, ATAD5, ATG16L2, BCO2, BNC1, BTAF1, C10orf62, C1orf159, C2orf92, CACNB4, CASP14, CCL20, CCL27, CCNL2, CCZ1B, CDC20, CDC25B,
CDC45, CDCA7, CDHR1, CENPH, CENPT, CHKB-CPT1B, CHRNA7, CIART, CLEC4G, COL13A1, COL7A1, CTNNBIP1, CTPS1, CXCL1, CXCL11, CXCL8, CYP27B1, CYP27C1, CYP2R1, CYP4F12, DDX39B, DDX43, DKK4, DOCK3, DSC2,
DUSP1, DUSP2, DUSP7, EGLN3, EGR1, EME2, EML6, EPOP, FAM221B, FGFBP1, FJX1, FNDC10, FOS, FOSB, FOSL1, FOXM1, GABRE, GALNT15, GALNT6, GATM-AS1, GJB5, GOLGA6L5P, GOLGA8A, GOLGA8B, GPC1,
GPR15LG, GSTT2, GUSBP5, H1-2, HAS3, HORMAD1, HRAS, HS3ST3A1, HTR3A, IGFL1, IL12B, IL12RB2, IL19, IL20, INAVA, INTS6-AS1, IRX4, JAKMIP3, KDM7A, KIF15, KIFC2, KRT16, KRT17P5, KRT2, KRT25,
KRT27, KRT31, KRT71, KRT85, KRTAP1-5, KRTAP19-1, KRTAP2-2, KRTAP3-3, KRTAP4-1, KRTAP4-6, KRTAP4-7, KRTAP4-9, KRTAP9-8, LINC00260, LINC00852, LINC00968, LINC01002, LINC01123, LINC01215, LINC02899, LOC100130744, LOC100131015, LOC100133130, LOC100288781, LOC100289049,
LOC100505880, LOC100506395, LOC100506629, LOC100506935, LOC100507110, LOC100507424, LOC101928333, LOC101928940, LOC399491, LOC727751, LRP8, LTB4R, LY6D, LY6G5B, LYPD6B, LYVE1, MAPK6, METTL2B, MFSD2A, MIR205HG, MIR21, MIR210HG, MIR22HG, MIR23AHG, MMP1,
MSTO2P, NLRP6, NMU, NOP2, NPIPB3, NPIPB5, NPTN-IT1, NPTX2, NR1D2, NR4A2, ODAD4, ODC1, P2RY2, PAK6, PAQR6, PAXIP1-DT, PCAT6, PCSK1, PDK1, PILRB, PKD1P1, PLA2G3, PLAAT1, PLEKHH2, PMEL,
POLE2, POM121, POP1, PPAN, PRG2, PRKCQ, PRPF3, PRR7, PRSS3, PRSS53, PSMD11, PUS7, PXN-AS1, RAB3A, RNF126, RPRM, RSRP1, S100A10, S100A2, S100A3, SCARNA15, SCG2, SCO2, SFTPD, SLC23A2,
SLC25A46, SLC2A1, SLC43A1, SLC47A2, SLC9A8, SNHG12, SNHG15, SNHG9, SNORA28, SNORD104, SOX15, SPRR1A, SPTBN2, ST7-AS1, STAG3L2, SURF2, TBC1D3H, TCERG1, TCHH, TCN1, TENT5B, TGM3, THBD, TNFRSF25, TNIP3,
TPBG, TTC32, UHRF1, URB2, VEGFA, VSIG4, WASH2P, WEE1, ZBTB24, ZC3H12D, ZNF266, ZNF414, ZNF436-AS1

Set: etanercept DB00005 human GSE47751 sample 2593
Study: GSE47751
